ATXN10
Homo sapiens, CM4AI KOLF21J CRISPRi Gene Perturbation Atlas, Harmonizome

Up-regulated genes (206):
ACAN ACKR2 ACP4 ACSM4 ACVRL1 ACY1 ADAMTSL2 ADAMTSL5 AHSG ALDOB AMIGO1 AMPD1 ANGPTL6 ANKRD30A ANKRD34A ANKRD52 ANKRD53 APBB1IP APOB APOF AQP9 ARG1 ARHGAP15 ARHGEF33 ARMH2
ARRB2 ASAH2 ASPA AXDND1 BBS5 BHLHA15 C11orf96 C17orf113 C1orf146 C2CD4B CACNG2 CALHM1 CALR3 CAPS CAPSL CCDC170 CCDC183 CCDC196 CCN3 CCR9 CDH10 CEACAM16 CFAP74 CGB7 CHRNG
CLCNKB CLEC6A CTSS CYP17A1 CYP26B1 CYP4A22 DERPC DIRAS3 DNAH8 DNASE2B DRC5 DRC7 DSG1 DUSP9 EDN1 EFCC1 EGLN2 EPCIP EPX ERFE ERMP1 FAM229A FARS2 FBXO47 FGF17
FGL2 FOXI1 GDPD3 GDPD4 GJB5 GLOD5 GNAT3 GPR21 GPR26 GPR50 GPR61 GSTM3 HAL HBM HCLS1 HMBOX1 HSPB7 HTR1B INCA1 ITGBL1 KCNV1 KCTD4 KIF17 KISS1 KLHL6
KLKB1 LARP1 LCN15 LDB1 LDHAL6B LGI1 LMX1B LPL LPO MAG MAN1C1 MEIG1 MMP19 MPPED1 MRC1 MS4A1 MS4A5 MTF1 MUC20 NECTIN3 NIBAN3 NKX2-4 NUAK1 NUDT3 OLIG2
PADI1 PAPOLB PCDHA2 PCDHA7 PCDHGA3 PCDHGB4 PDCD1LG2 PDE2A PDZD9 PEAK3 PECAM1 PIK3C2G PIK3IP1 PIWIL1 PLAA PLPPR2 PNLIPRP1 PNMA5 POPDC2 PSG9 PTH2 RAMP3 RHBDD3 RNASEL RNF10
RNF146 ROBO2 RPS6KA2 RSPH10B SCAMP5 SCRT2 SDSL SH3TC1 SIGLEC15 SLC12A1 SLC22A9 SLC44A4 SLC6A17 SLC9A2 SMPX SOWAHB SOX12 SPAM1 SPINK7 STAG3 STAP1 TAF1D TBC1D15 TBX3 TEX46
TEX48 TEX55 TH THRSP TINCR TLR1 TMEM100 TMEM176A TMEM225B TMEM276-ZFTRAF1 TMPPE TNFRSF13B TNFRSF6B TP53INP2 TRADD TRIM74 TRPM8 TXNRD3 UMODL1 UPK3A USP50 VCX VSTM2L WEE2 WFDC1
WNT7B ZIC4 ZNF441 ZNF462 ZNF625 ZNF831
